# DHX32

Organism: Homo sapiens
Source: Harmonizome dataset CM4AI KOLF21J CRISPRi Gene Perturbation Atlas
Set type: gene perturbation
Association: gene-gene perturbation associations by differential expression of gene A following perturbation of gene B
Measurement: gene expression by RNA-seq

DEAH (Asp-Glu-Ala-His) box polypeptide 32. DEAD box proteins, characterized by the conserved motif Asp-Glu-Ala-Asp (DEAD), are putative RNA helicases. They are implicated in a number of cellular processes involving alteration of RNA secondary structure such as translation initiation, nuclear and mitochondrial splicing, and ribosome and spliceosome assembly. Based on their distribution patterns, some members of this DEAD box protein family are believed to be involved in embryogenesis, spermatogenesis, and cellular growth and division. This gene encodes a member of this family. The function of this member has not been determined. Alternative splicing of this gene generates 2 transcript variants, but the full length nature of one of the variants has not been defined. [provided by RefSeq, Jul 2008] (NCBI Entrez Gene Database, 55760)

Increased expression (235):
CARD18, PAX4, GABRA4, PBOV1, UBE2U, EDDM3A, KCNIP3, KHDC3L, F9, ADAT3, LRRC63, KCNJ4, CSH2, SLC5A1, GPR55, CELF3, PLIN1, HCRTR1, TEX13A, FGL2, SOX18, SLC25A41, SH2D6, BRICD5, ATOH7,
CD33, WNK4, LKAAEAR1, IRX1, BOD1L2, CD101, VWC2L, IL37, KCNK15, ADAM29, CD22, WFDC13, PRDM12, SP6, MYL4, SPAG8, ZNF804B, FGF4, RNASE1, PODN, NPR3, MEIG1, TEX36, NAPSA, ZC3H11C,
GBP3, PNLIPRP3, OR2T8, KLB, TREX2, MYEOV, UGT2B4, ZNF705D, GATA6, CLEC6A, H3-5, TMEM275, FAM240C, LOC124903233, ZNF593OS, MINDY4B, CIBAR2, CFAP299, STPG3, CFAP97D1, DUSP29, CBLIF, TAS1R1, TIMD4, TNFRSF19,
EDAR, TRIM60, PCDHB11, ACHE, PCDHA6, LIPJ, LIPC, OR2A5, CES1, COL6A3, CKM, VCX3A, PGA5, TACR2, NPFF, C1QL3, KLRF1, APOBEC4, DNASE2B, CBLN3, MEOX1, HLF, EOMES, IRGM, ADCY4,
FAM209A, ENTPD8, C2CD4B, PCDHGA5, SHISA8, WNT7B, APOC2, CAMK2B, GLOD5, AKR1B15, AKR1B10, CERKL, BTNL2, BTNL8, ARR3, OTP, TTC9B, CCL18, IGIP, MSMP, LRRC25, AGAP2, GSTA1, DLX2, PRSS37,
INSM1, QRFP, TRIM7, PDCD1LG2, LGALS12, SMIM17, DHH, RAB40AL, SAMD7, HK3, MESP1, DPRX, NT5DC4, NKX6-2, CYP2D6, TMEM132D, CCL25, NPAS4, ECM1, OR3A3, PXT1, VTCN1, HCAR1, POTEJ, TSPAN32,
SLITRK1, ART1, CALML6, DNAJC22, MC5R, ABHD1, WFIKKN2, TTC24, MYF5, AMER2, LRRC30, LRRC43, ABCD2, TSKS, PHACTR3, NPPA, SLC18A3, MORC1, KRT3, ARSJ, REV1, ACTR3C, ACO1, ASH1L, TPST1,
TRNT1, CAPS2, KIF2A, ZNF786, STX8, VRK1, UBL5, RIT1, SKI, P2RY14, PHF12, STEAP1, AIFM2, DALRD3, GTF2A1, BTBD19, CLEC19A, FOXD3, EEF2, RHBDD3, CRCP, NUDT4, NPRL3, PCDHB10, ZNF839,
MIB1, OVOL1, CRLF2, ACOT1, ACRBP, KDM4D, CHMP4A, UQCC3, ANKRD52, PAPPA, ASRGL1, SLC29A1, UBE3D, PRCC, DTX4, WDR6, ARHGAP10, MTSS1, DNAJA2, RPL38, ZNF395, TIMM10B, KCNN2, DBR1, HNRNPA1L3,
PARD6A, DOCK7, AHNAK2, SELENOO, TRAF2, DIS3L2, PPM1H, PSMA2, UQCRQ, ORC6

Decreased expression (104):
B3GALT2, KIF12, PDE6C, DNAH1, ANXA8, SPDYE2B, CYP3A43, SULT1C2, AGA-DT, SLC35D3, THPO, NLRP7, RXFP1, SULT1A2, CRYGS, GFAP, TMC2, CHRNB3, VSTM2A, IL18R1, LHX6, CA7, PSTPIP1, BOLL, MCHR1,
OPLAH, RIBC1, C6orf163, EXTL1, ABO, CFAP126, SMIM41, SYPL2, KISS1, ELFN1, C9orf43, EBF4, TTBK1, DCAF12L2, PSMB1, SCART1, ZNF581, SPATA12, HSPB8, NEU1, ABCA1, TMEM132B, TTC39C, TM2D1, DGKG,
RRP36, NKAIN1, CDAN1, TMEM154, MUS81, CDC25B, SLC25A44, HADHB, FZD9, SYNPR, KIF1C, L3MBTL4, NANOGP8, WARS1, CCDC196, NEIL1, RHNO1, TANC2, SPATA2L, COL5A1, TCTN1, ZCCHC18, PCDH9, PRSS48, RAB3D,
PIWIL2, NUTM2E, MAGEL2, ZNF444, TMPRSS2, SLC25A27, DNAH8, H4C1, SBK2, MOGAT3, AGMAT, TRANK1, TMEM59L, CD276, RAD18, THAP8, KLRG2, RFC5, GBF1, PTPRN2, SLC37A4, DENR, RXRB, PXMP4, FBXO24,
RAD50, IQCK, FANCD2OS, MACROH2A1
